Gene set: 14d ACA
Species: Rattus norvegicus
Database: Enrichr library TG GATES 2020
Set type: genes differentially expressed in rat or human cells and tissues after a compound
Resource: https://toxico.nibiohn.go.jp/english/

Genes (60):
- Klf6 (KLF transcription factor 6)
- Lrtm2 (leucine rich repeat transmembrane protein 2)
- Arrdc3 (arrestin domain containing 3)
- Nfkbia (NFKB inhibitor alpha)
- Bcl2l11 (Bcl2-like 11)
- Myzap (myocardial zonula adherens protein)
- Mgll (monoglyceride lipase)
- LOC102549203 (uncharacterized LOC102549203)
- Prim1 (DNA primase subunit 1)
- Tmcc2 (transmembrane and coiled-coil domain family 2)
- Lpin1 (lipin 1)
- Irf2bp2 (interferon regulatory factor 2 binding protein 2)
- Fgl2 (fibrinogen-like 2)
- Zfp423 (zinc finger protein 423)
- Tnfaip3 (TNF alpha induced protein 3)
- Mafb (MAF bZIP transcription factor B)
- Baiap2 (BAR/IMD domain containing adaptor protein 2)
- Tbc1d9 (TBC1 domain family member 9)
- Cmpk2 (cytidine/uridine monophosphate kinase 2)
- Ppcs (phosphopantothenoylcysteine synthetase)
- Jam2 (junctional adhesion molecule 2)
- Ptprj (protein tyrosine phosphatase, receptor type, J)
- Tifa (TRAF-interacting protein with forkhead-associated domain)
- Slc25a32 (solute carrier family 25 member 32)
- Plvap (plasmalemma vesicle associated protein)
- Ptpdc1 (protein tyrosine phosphatase domain containing 1)
- Pold3 (DNA polymerase delta 3, accessory subunit)
- Lrrfip1 (LRR binding FLII interacting protein 1)
- Pptc7 (protein phosphatase targeting COQ7)
- Igsf6 (immunoglobulin superfamily, member 6)
- Pdcd2l (programmed cell death 2-like)
- LOC102546432
- Setd5 (SET domain containing 5)
- Mcm10 (minichromosome maintenance 10 replication initiation factor)
- St3gal1 (ST3 beta-galactoside alpha-2,3-sialyltransferase 1)
- Fam222a (family with sequence similarity 222, member A)
- Spring1 (SREBF pathway regulator in golgi 1)
- Pmepa1 (prostate transmembrane protein, androgen induced 1)
- Il13ra2 (interleukin 13 receptor subunit alpha 2)
- Prpf4b (pre-mRNA processing factor 4B)
- Ero1b (endoplasmic reticulum oxidoreductase 1 beta)
- Klhl25 (kelch-like family member 25)
- Bcl6b (BCL6B, transcription repressor)
- RT1-CE5 (RT1 class I, locus CE5)
- Onecut1 (one cut homeobox 1)
- Als2cl (ALS2 C-terminal like)
- Rgs10 (regulator of G-protein signaling 10)
- Frzb (frizzled-related protein)
- Cebpb (CCAAT/enhancer binding protein beta)
- Ube2b (ubiquitin-conjugating enzyme E2B)
- Pik3r1 (phosphoinositide-3-kinase regulatory subunit 1)
- Tmem150c (transmembrane protein 150C)
- LOC100910660 (serine/arginine-rich splicing factor 3-like)
- Klf15 (KLF transcription factor 15)
- Kcnj15 (potassium inwardly-rectifying channel, subfamily J, member 15)
- Herpud1 (homocysteine inducible ER protein with ubiquitin like domain 1)
- Abcc9 (ATP binding cassette subfamily C member 9)
- Morc4 (MORC family CW-type zinc finger 4)
- Dram1 (DNA-damage regulated autophagy modulator 1)
- Ero1a (endoplasmic reticulum oxidoreductase 1 alpha)
